Organism: Homo sapiens
Source: Harmonizome dataset NIBR DRUG-seq U2OS MoA Box Gene Expression Profiles
Set type: drug perturbation
Association: gene-drug perturbation associations by differential expression of gene following drug perturbation
Measurement: gene expression by RNA-seq

Increased expression (3):
RHOG PFN1 RPL31

Decreased expression (5):
- MYL6 (myosin light chain 6)
- NDUFB10 (NADH:ubiquinone oxidoreductase subunit B10)
- ANAPC11 (anaphase promoting complex subunit 11)
- SNRPA (small nuclear ribonucleoprotein polypeptide A)
- UBE2C (ubiquitin conjugating enzyme E2 C)

Gene set: AA-99-HO76_0.1uM
Dose=0.1uM, (R)-6-(4-Chloro-3-cyclopropyl-1-methyl-1H-pyrazol-5-yl)-2-(3,5-dimethyl-1H-indazol-4-yl)-4-(4-methoxy-3,3-dimethylpiperidin-1-yl)-5,6,7,8-tetrahydropyrido[4,3-d]pyrimidine, C5a Receptor antagonist targeting C5AR1 (Novartis, 71244786)
Link: https://pubchem.ncbi.nlm.nih.gov/compound/71244786
